# GSE184902_4_v_1_adiponectin_mouse

Organism: Mus musculus (genes given as human orthologs)
Source: Harmonizome dataset RummaGEO Drug Perturbation Signatures
Set type: drug perturbation
Association: gene-drug perturbation associations by differential expression of gene following drug perturbation
Measurement: gene expression by RNA-seq

bulk rna seq wt retina p30 age (days) 30 strain c57bl/6j vs bulk rna seq ko rpe p30 retinal pigmented epithelium cells age (days) 30 strain c57bl/6j adipor1 / (RummaGEO, )

Increased expression (884):
MRPS7 GRHPR PPM1F CYBA SLC16A2 SLC9D1 SYNPO RPN2 HEPH MCFD2 SPG21 RAB5C FUCA2 PTGES SGSH CFLAR DAAM1 POLD4 NTMT1 ATP7B CHD3 DDC ADH5 PDGFC MYOCOS
GALNT1 APOLD1 TTC23 SMIM3 PC CYB5B ABAT PSKH1 THPO BEND5 GTF2E1 CTSD PPP1R1B DYNLT3 HEXB CTF1 PTPRT FARS2 PTK2 COX8A RNF13 CALML4 SEMA3B NDUFB7 TM9SF1
IL17RE OGFR TRIB1 ATP6V0E1 HIP1R ANO10 NQO1 PLEKHA3 IMPA2 TNFRSF19 CERS5 PHLDB2 COPS9 CNTNAP4 WDR13 LAMTOR1 MAP3K5 SLC24A5 TSC22D4 NCBP2 KYAT3 ALG5 ZRSR2 LMAN1 WDR91
BCKDK SLC39A13 PRDX1 PEDS1 COL8A1 PEX19 TMEM276 FGFRL1 SGSM2 CGRRF1 ZDHHC2 RILPL2 FTH1 GPC3 DNAJC16 CCDC102A PPP6R1 TEX2 PRRC1 PDLIM2 COL9A3 MANBAL ELOVL7 TRIM68 TBC1D1
RHOC SULF1 ATP5MF MSN SLC25A15 RNPEPL1 PTDSS1 NUCB1 CDR2L LYRM2 GABARAP CPA2 SORBS3 EMC10 AMDHD2 RAB31 ECI1 GNB1L LAMP1 SOX9 ECH1 REEP5 RNF215 DDT ERP29
SULF2 YIPF1 MPV17L CLPTM1L SURF4 MYO5B PLIN3 SMIM30 CTSC BMP4 SCP2 BSG SAT2 SGK3 PPP1R3B RGL2 P3H3 SLC48A1 RAB3IL1 RAPGEF3 EMC2 GLMP MRPL58 TTC38 VPS26C
LDHB NPNT RDH10 ADCK1 TMED4 QNG1 EIF6 TXNRD3 AMFR SLC19A2 LGALS2 BMP1 SNRPB AHCYL2 ADGRG6 CNN3 ISCU TTC12 GNB2 NFATC1 IFT57 MYL6 TMEM250 VPS26A RLBP1
SELENOK SIAE ADRM1 EFHD2 PPP5C BPHL SPTBN2 FMNL3 YAP1 EFCAB14 TRIM56 FLVCR2 STT3B ARL6IP1 WIPF3 SPTLC2 MUS81 C6orf89 E2F6 SMPDL3A ACAD11 TNFRSF10B VPS28 NFIB ATP5MC1
ADI1 ST13 MRPS24 DUSP18 MYO1E MXD4 ILDR2 VAT1L SMARCE1 SARAF DDOST CLCN2 UQCR10 KLF15 SCGB1C1 IL18 CSPG5 MINDY2 SORD TGDS RRH PLBD2 TUBB6 THEM5 SLC12A2
POLE3 NDUFA13 MIF TNFRSF1A POLR1A PRDX2 ARSB MOCS2 ECHS1 PON3 MYO10 RHBDD1 ASAH1 TEF CALCOCO1 DUSP6 ADHFE1 UFC1 MIGA1 ACOT11 ID2 MYRF CDKN1C SOX5 ST3GAL6
MED29 ZBED3 STIM2 TMEM229B PDILT MCEE CD9 PBXIP1 RBP1 TMED10 POLR2L PTPN13 SIL1 CTTN FAM89B GPX4 GABRE CALD1 TSHR ECHDC2 CDV3 APMAP TMEM208 SLC45A4 OAT
PLCE1 EEF1D EZR ADORA2B ITGAV CIAPIN1 GPX1 TPP1 ACO1 OS9 SYDE1 GPX8 CALU MANBA CSAD RELL1 ELMO3 OSMR AAMDC SLC27A1 TLCD4 AIFM3 VAMP3 NR2E1 HSD3B7
ATP5PF SERHL2 GALNT2 ZC2HC1C PON2 LPCAT3 RRAGC LRIG3 ARF4 VEGFA TDRP MTCH1 SPATA13 PHGDH PGGHG NTRK2 SARDH MAD2L2 CSF1R SERPINE2 SFT2D2 EIF3I ADIPOR2 SLC4A2 ZNF579
BPNT1 C8orf82 LYPLAL1 CYP7B1 SLC31A1 L3MBTL3 COTL1 C5orf15 NATD1 DEGS1 RAB1B MTHFR OCA2 ME1 RNASET2 GLB1 MICALL1 CLU RNF7 TES GGT1 RPL36A FAM13A ELOVL1 CD81
SLC1A1 SLC7A10 TOM1L1 SNW1 PEX6 DNAJC3 ARHGDIA VEPH1 JAM3 PRODH AKR1A1 C1QTNF12 NEURL1 EXT2 RAPGEF4 NDUFC1 ARSK EFEMP2 DBI FUCA1 CA14 TOM1 MRPL20 ITGB5 NRBP2
LMAN2 TRAPPC2L NDUFA3 UQCC5 RPL35 TBC1D22A PTPRA BCAR1 NFS1 CREB3L2 PTBP1 TMEM205 TMBIM6 VASN PRKCQ GPR146 SLTM LIMCH1 PARK7 D2HGDH THSD7A PRXL2A PCOLCE SYTL2 GPR19
CD63 CLN5 RNF181 FBXO24 VANGL1 VIT TPRA1 RAB7A LIMD1 ITPRID2 RIPK1 KRT8 BACE2 MSRB2 SGMS1 C11orf68 SCARA5 PALLD ARHGEF1 VEGFC PDIA6 TMEM232 PCED1B KDELR1 MIP
ELOB DDX54 SESN3 MAPK6 SFRP1 MIF4GD SOSTDC1 PLXNA1 PSD3 PDPN SELENOF FADS3 H2AJ STK39 NELFE ETFB TSPAN3 TBC1D20 RASSF2 ARHGEF18 ISCA1 ATP1B1 SUMF1 MOCOS METRN
MAPK1IP1L ARL10 SNTB1 NCBP2AS2 CTSB GNPDA1 CRB3 RHOBTB2 NHSL3 C1RL STXBP2 ZNF251 DDX59 PPFIBP2 COL4A4 LEMD2 SVBP RPL41 SDF4 NAPEPLD NPL BMP7 JUND ALDH2 SERP1
STARD13 NDUFA1 ST3GAL4 PSMB4 ERG PDIA3 HSCB SLC5A6 CAMK1 C12orf57 PSMD1 CTSA HPS4 SLC19A1 TMED1 NDUFA7 ZNF467 STX4 TPST1 VAMP8 ABCD3 PCCB PIGZ SLC25A12 C19orf25
MYRIP GOSR2 YIF1A ITGA3 GRN TMEM72 RGL1 TALDO1 C17orf67 ACP2 MYO7A SLC16A1 LRFN4 EIF3L NSMCE1 HFE FTL ARSG SURF1 PMP22 MT3 MLYCD PIGQ SLC9A9 SELENON
ATRNL1 KCNJ8 ALG14 DNAJC1 PARM1 ALAD SLC41A2 STRA6 WASHC3 EMC3 CLCN7 IFNAR2 PSMB1 PTGIS SCCPDH TXNDC12 INPP5K GM2A NDE1 MAP1LC3A RUFY1 LITAF SDSL MAN1A1 TCN2
RIOX1 FLRT2 CLTB FURIN TMEM209 MBD3 ZBTB8A PLTP WLS NUP50 SLC39A14 IDUA SDCBP PPIB SLC35A4 DNASE2 MCOLN3 LOXL1 BDH2 CSPG4 IPO4 CLTRN TMEM164 PDE1C TIFA
ITFG1 WRNIP1 WDSUB1 ORMDL2 CTDSP1 SLC18B1 FEZ2 C21orf140 GAA ARL2 PARVA SGPL1 AK2 MCRIP1 TENT5C CPPED1 ETNK2 JAKMIP2 TSPAN4 UBL5 C19orf53 MTFR1L SLC16A8 OGFOD3 ANTKMT
PITRM1 DMRTA1 RAC1 MRPL16 TMEM238 SLC38A12 SEC24D TRAPPC3 BLOC1S1 SLC40A1 AKIP1 PRDM16 S100A1 OTX2 PDGFA ACOX1 SMIM1 LTBR RELA RIDA MAPKAP1 NTN4 FAM174A KLHDC7A MINDY1
UAP1L1 PIK3IP1 SNX9 FZD4 CENPB SMDT1 TP53INP2 ADRA2C SLC6A20 B3GALT5 SSH3 CHRNB4 TEX264 TCEANC2 MFAP3L NAA38 SEMA4A SLC25A39 CDK5RAP3 SLC20A2 IGFBP7 VPS25 PTS ATRAID EDF1
DDHD2 BCAR3 MOCS1 LGALS3BP CTNNAL1 DHRS11 ATP5F1E TWIST1 TNFAIP2 CHRD CSRP1 SRA1 ATP6AP1 SLC61A1 DAAM2 HMBS CFI FUOM TMEM256 COA3 LIMS1 TBC1D2 IL6ST FLOT2 AANAT
GAS2L1 MRPS21 NDUFA2 OSTM1 CHID1 SNX17 NR2F6 PLOD3 MAN2B1 IL11RA ALDH4A1 TMED9 UCN SLC25A1 NHERF1 AASS PIP4P2 CRIM1 BOD1 MOGAT1 CD164 RAB36 RTRAF SLC16A9 TMEM59
SDC2 RAI14 RIMKLB ITPR1 TMEM242 TBC1D14 CERS2 TXNDC5 GSTT1 RPN1 TECPR2 GALM NT5DC2 TMEM97 PLD3 IVL SLC30A5 TMEM147 LAGE3 ITPKB SLC38A10 ALDH9A1 MYO1D MICAL1 KCNQ4
ATOX1 PPDPF NPC2 SH3KBP1 SOD1 AK3 HIGD2A ZFAND3 GLDC HDDC2 EXOSC4 STAT3 MYDGF ST6GAL1 MRPS18A CPQ RAD21 MAPKAPK2 MIMS2 SHKBP1 ZNF704 CRHR2 CTNS PDZD11 DMPK
CD82 NADK SEMA3C MAN2A1 CLDN8 STMP1 METTL21A TMED3 AGA NOTCH2 BAIAP2L2 LAD1 SIX5 PSENEN NACC2 SNX33 HEXA SORL1 MRPS6 ZMAT5 NOS1 MYH7B RSU1 MTMR10 NDUFB11
PLXNB2 PNPLA7 TMEM115 NPR1 PTPRM CBR1 TOR4A MERTK MRPL36 MROH1 TMEM51 GGA1 DBP TACR1 POLE4 EIF3B ABCA1 KIAA1191 SCAMP4 JADE2 GUSB COX6A1 TM7SF3 STXBP4 NEK6
LAP3 EPAS1 RIC8A IRAK1 FREM1 COPZ2 SLC37A2 ARFGEF2 REXO2 GPX7 PIP5K1B IRF9 BAD CDK4 MANSC1 GPR137 CDK1 FAM234A PADI2 S100A13 PRICKLE3 CYSTM1 ERMN CPXM2 CLN8
PHACTR2 CDIPT RPP25L GIP LRP10 TSPO BCL2L12 HINT2 NAGA MTAP GPAM PXN PNPO ZMPSTE24 CHCHD2 CABCOCO1 NAGLU WWC1 MAN2B2 SH3RF1 SLC22A17 TMEM176A APOE ID3 C18orf32
RPL11 MED22 TMEM237 CTDSPL RAB27A MAPRE1 RPL36 OCIAD2 LRMDA SLC12A4 ABCC1 ATP1A1 HMOX1 TMC6 PEBP1 TMCC3 COL4A3 PRPS2 ABHD5 DPP7 TIMP2 PEPD CTSK EPDR1 TMEM176B
SRPRA BTD LRP8 ATP6V1E1 BMP6 DNLZ CANX CCDC181 RCHY1

Decreased expression (903):
FAXC, TET1, RPGR, PPID, RANBP6, GPBP1, CTR9, DMXL2, TTBK2, CEP250, RC3H2, PRM1, CDK19, DGKE, VAMP1, TTC3, ZNF280B, MARS2, BTRC, PRKAR2B, ME2, FRZB, METTL3, CDC40, MAPK9,
PTPN4, NAE1, NAPG, CEP295, CYRIB, SNCA, BRWD1, FARP2, INTS13, KPNA2, SLCO5A1, RALGAPA1, ASH1L, APC, CSRNP3, BMP3, TAOK1, ADGRL2, ZNF791, RAD9B, BAZ2B, KLHL1, TIA1, ATAD2B, CSPP1,
PLEKHA5, TMEM255A, KCNN2, SFPQ, GDAP1, SCN5A, SLC25A25, TNIK, GPHN, ZNF521, C9orf72, BRCC3, ARMC1, SPAST, TMEM170B, MED4, CSTF2T, TTC14, SPAG9, ZNF287, AMIGO2, JRKL, MTIF2, SLC10A4, RNF19A,
RFX3, IPO7, TRPC1, KDM3A, HMBOX1, VPS13B, EXOSC8, ZNF451, PRUNE2, GNG2, LMBR1, THOC2, FAM229B, SSBP2, SCN9A, FNBP4, PACSIN2, CC2D2A, GABRG1, DENND4A, PDZD8, USP48, RTN4, XRN1, NHLRC2,
BNIP3, CAMK4, JAM2, TTC19, THYN1, WDR47, DNAJC6, HMGCLL1, RORA, DICER1, CERS4, ADRB1, IST1, KLHL3, SAMTOR, CLOCK, ITSN1, SMCHD1, RNF6, FGF14, GLRB, RIPOR2, ARHGEF9, ZNF582, PMEPA1,
WNK3, MDN1, DDX17, PAK1, CRLF3, TRAPPC8, PREPL, ZC3H13, SMC3, LRCH2, STAG2, MGAT4C, TAFA4, ZBTB37, PCM1, NSG2, PCDH9, MTURN, PPP3CB, ZFP90, EED, NCOA7, LZTFL1, MAP7, LYPD1,
JARID2, TRIM37, CPSF7, KTN1, CDK14, CCNT1, NOP58, UHRF2, KBTBD2, RALGAPA2, OXR1, KBTBD3, AAK1, EIF5A2, MARK1, IER3, PANK4, PCGF6, TCF7L2, CELF2, POT1, RSRC2, TEX30, CCDC85A, MYO9A,
KIF3B, KLHL32, CCSER1, DENND5B, CCDC24, ATRX, TMEM132D, TAOK3, PNRC1, THOC5, HNRNPA3, PSIP1, NR2C2, PRPF39, INPP5F, USP34, RBBP5, UNC13B, STAM2, TSPYL5, ABL2, DYRK2, RBM27, ACSS2, ZNF329,
ATP8A1, METTL5, CENPC, ZBTB44, PRKD3, EFR3A, ALMS1, VBP1, RIF1, PCDH20, SEMA3A, ATPSCKMT, HNRNPH1, ANKS1B, ZNF711, AQR, HPRT1, HERC4, CORO7, STARD7, MAP4, GREB1L, SEC61A2, MAT2A, ARIH2,
SLC44A1, PCMTD2, C18orf54, GRM5, UNC80, KHDC4, KANSL1L, MAPK8, PAK1IP1, EPM2AIP1, CNKSR3, ROBO2, KLHL4, ZEB1, PRICKLE2, IFT80, ZMYM4, ZNF445, CRB2, C2CD5, SLITRK2, RNPC3, CCDC127, NBR1, KRAS,
LRRN3, VPS37A, RASAL2, CA8, TBC1D24, TET3, KMT2C, CDH7, ZNF146, PPIL4, EPB41, KIFAP3, MFAP3, PTPRD, FAM89A, RNF32, TRIM2, GAS7, TMEM107, VCPKMT, ZBTB6, ZRANB2, UPF3B, XIAP, RLIG1,
ANO3, RIC1, PCDH7, ZBTB3, WDR27, VEZT, DNAJB4, RPF1, PTBP2, B3GALNT1, SPARCL1, GPRASP2, NXPH2, ZAN, ZNF397, HDGFL3, TTLL7, DENND10, HACE1, CREBZF, RSF1, PLCH1, EML6, SETX, CCDC163,
TENM2, DGKH, USP49, FRMD4B, EDRF1, ATL1, ABI2, MACIR, YOD1, LYST, APPL1, PLOD2, ARHGAP21, TTC39C, FAM161A, CUL3, ELMOD2, SPRING1, IVNS1ABP, SUPT16H, SF3B3, MYNN, ALPL, REEP1, TBC1D8,
ZBTB26, FAM53B, NAP1L5, OR6J1, ANKHD1, ABHD18, NCKAP5, MREG, RNF113A, GADD45A, POLG2, BRD9, ATRIP, FNDC9, AKAP7, NOVA1, CEP290, FUBP1, SLF2, ZFP14, PNN, KDM3B, SEMA6C, EXOC1, TSPAN33,
OR51E2, TSGA10, PSMC6, DNER, VIL1, MARCHF7, ADGRL3, SMARCAL1, DNMT1, GPATCH8, TP53BP1, TRA2A, LUC7L, MIER3, TAF5, DNM1L, ATAD5, INO80D, PCF11, HSF2, CSMD3, TRAFD1, TMEM184C, MED13L, RUFY2,
TNKS, GRAMD1B, KIF3A, DNAJC28, EIF1AX, CFAP96, ATM, IKZF5, ZMYM2, DSTYK, SERTM2, ORC3, FMN2, DOP1A, ALG6, USP12, ADCY6, RALGPS2, SFMBT1, GPR75, SLC38A9, TAF1D, SCAF11, LRRC8B, NAP1L3,
RLF, NARF, CLK1, SIRT1, CLVS1, KLHL15, GABPB1, ATE1, ZNF454, CSNK1G1, BBS5, KBTBD7, REV3L, TMEM35A, KIRREL1, SUGT1, MPP2, CACNA2D1, SPATA1, HAUS1, KLHL11, FMN1, NF1, ILF2, TFAP2C,
CDC7, MAST2, RYR3, POC5, DCK, DCUN1D3, TOP2B, RNF170, TNFAIP3, CDH12, GLRX2, TAPT1, MED14, PDS5B, PFKP, RAB3GAP2, MATCAP1, CNTN5, AGPAT3, CAMTA2, ZNF207, CHST10, CLASP2, PPP6R2, ADCY2,
ZNF644, C17orf100, RPRD1A, SYNJ1, DMD, MPDZ, NDST4, ARMH4, DDX19B, ABCG1, DIMT1, ZNF23, USP33, AGGF1, CEP126, LYRM9, ZNF654, NEMF, BLTP1, RHOT1, TAF1, ORC4, PLCXD2, HTR1B, EPB41L3,
BRD8, ANKRD17, RBFOX2, DYNC1LI2, HGF, AHI1, HSPA4L, DYNC2I1, NCAPD3, MYH10, CAP2, SLC4A10, STYX, PTAR1, ARK2N, SEMA3E, SRPK2, PLCD3, ODF2, FHIP1A, RSBN1L, CNTLN, FAR2, TPBG, ZCCHC7,
MSL2, ADAM22, PPIP5K1, PFKFB2, FAM171B, CPSF2, EPHA3, SNX16, MEF2A, SECISBP2, SENP2, SON, TTC21A, TASOR2, VPS13C, GNL3L, PARP2, CSGALNACT2, NRXN1, HOOK1, DNAAF9, SRSF6, N4BP2, AP4E1, ARFGEF1,
ARL13B, MTREX, HERC3, PRKACB, KDM4C, MAP4K3, SRSF7, TSPYL4, CEP350, TRIM44, METTL17, STAM, ICA1, DNAL1, SCN2A, GUCY1A1, SLIT2, ZFYVE9, TBP, ESCO1, NXF1, HYPK, KIAA0319, DNAJC27, WDR77,
SANBR, USP7, TMEM186, ANKRD12, WDR12, KDM7A, ARHGAP20, PID1, MYEF2, ZFP2, PLCB1, MPPED2, CEP97, BRD10, CCDC39, GRIN3A, TBC1D32, PLCXD3, MTFR1, VOPP1, ELOVL4, WHRN, GLS, ZNF597, PPM1L,
SBSPON, RB1, CREB1, GLCCI1, SMIM17, PIGB, WDR89, CATSPERT, NCOA2, PTEN, TNRC6C, KL, KCNH7, ADAMTS18, HCRTR2, RAPGEF5, SACS, DONSON, SLC7A6, MGA, FSD1L, C4orf46, CSTL1, BIRC2, LOC124904660,
VPS13D, HOMER2, PLCB4, HNRNPU, ZNF281, DMTF1, EPHA7, PTPRR, NOPCHAP1, HOOK3, ATP2B1, DZIP3, LCORL, PPARGC1B, NOL4, BBS9, DNAI4, RNMT, CHTF18, UCKL1, DNAH1, GPLD1, MTMR6, SYNPR, KPNA3,
INTS6L, ZSCAN26, CCDC88A, EML5, SLC16A6, TOMM70, NBEA, STXBP5, AKAP11, CCNL1, CMTR1, PHF8, LIN7A, RBM5, RAB30, UNC5D, SLC25A27, BAALC, FAM227A, FARSA, KCTD16, TARDBP, TAB3, SAMD5, NEK1,
LANCL2, CSMD1, VRK1, PARP8, EPHA5, PCDH11X, MYCBP2, TATDN3, YTHDC1, DUSP11, ZBTB35, CKAP5, LAS1L, TSN, SLC12A6, C3orf70, POU6F1, EPB41L2, RICTOR, VSTM2A, NOL11, NFRKB, PMS1, CAPN7, ZNF292,
LCOR, C6orf62, GPATCH11, TOGARAM1, TRMT13, RBM6, NECAB1, SMS, CHD9, TSPAN13, KLHL23, ARHGEF33, PDP1, MBD4, PPP1R12B, CACNB4, PRP4K, PURB, DDHD1, CPOX, TDRD7, RBM12, PDPK1, REPS2, RO60,
MYO5A, RPS6KA5, MSANTD7, BRPF1, PWWP2A, RNF150, ZNF354C, SLC35G2, PPM1K, APBB2, ZGRF1, AKAP9, PLEKHA1, WDR19, KLHL28, CEP85, SP4, CCDC82, MYO1B, LRRC9, PCNX4, BICD1, CLK3, DCAF17, ZNF770,
GPR137C, CBFA2T2, ATP11B, BCLAF1, TANC2, GRK3, AKT3, ONECUT3, CUL5, TTC8, DHX9, ZFC3H1, CHD8, TCAF1, TMEM200A, HECTD2, PLEKHF2, PASK, YBX3, CADM1, GUCD1, FEM1B, C5orf34, NRG1, MTMR7,
CCN4, RASGRP1, RRAGB, ST18, ARMC8, ILKAP, JMJD1C, CCDC186, TSLIG2, RGS7BP, ESRRG, PDZD2, ADCYAP1, ZWINT, NUP205, MBD5, BRAF, PDE3A, ADIPOR1, PNPLA3, IL4, CHML, TMTC2, FAM161B, ALG10,
CAMKK2, SLITRK6, VSNL1, ZNF575, TUBGCP5, BIRC6, RABGEF1, DRC3, KRIT1, LMLN, BBOF1, TNPO1, KATNAL1, TIAL1, LRIG2, NUFIP2, PLEKHM3, MECP2, GLI4, LNX1, ZFR, SLC30A10, SMG1, WDR75, ZNF638,
WDR59, SRSF1, MATR3, B3GALT2, SS18L1, SMC5, SPAG5, LMBR1L, ZDHHC17, DZANK1, RBFOX1, TNRC6B, DDX46, IFT81, POU2F1, RBM12B, WAC, PRDM10, TMPO, CLVS2, HINFP, WDHD1, FBXL5, MED6, HMGCR,
TMOD2, POGK, GMCL1, TNFSF13, BBS12, MMS19, TUT4, PSTK, KLHL12, EML3, AGPAT5, DYNC2H1, PREX2, ARAF, HERC1, RSBN1, SLC9A7, CEP164, ERC2, RAB28, STRBP, C8orf34, KCNIP4, UBXN10, CCDC73,
CAMK2D, CEP120, DDX20, CUL1, GUCY2F, U2SURP, NCBP3, CLK4, SH3BGRL2, TEX10, TFRC, GABRA3, BBS2, DHX36, GPRASP1, USP6NL, TAF4, CNOT6, LRP11, TTC5, PTCD3, PNISR, AP2A2, PPM1D, SCAPER,
FAM13C, LRTM3, WDR31, AKAP8, TET2, PIAS1, CNOT7, SENP7, CEP170, CTTNBP2, SUZ12, NIPBL, LUC7L3, QPCT, RBM25, OGA, DIDO1, PIK3CA, PLEKHA6, CASP8AP2, INPP4A, IFT88, HNRNPDL, EPC2, SMC4,
CCP110, RBM33, SLC17A8

Study: GSE184902
Link: https://rummageo.com/term-search?q=GSE184902
